Organism: Homo sapiens
Source: Enrichr library LINCS L1000 Chem Pert
Set type: genes differentially expressed after treatment with a drug or compound
Resource: https://clue.io/

Up-regulated or higher (54):
- AAMDC (adipogenesis associated Mth938 domain containing)
- ALG8 (ALG8 alpha-1,3-glucosyltransferase)
- BCAS3 (BCAS3 microtubule associated cell migration factor)
- BLVRB (biliverdin reductase B)
- CALD1 (caldesmon 1)
- CD36 (CD36 molecule (CD36 blood group))
- CD44 (CD44 molecule (IN blood group))
- CD55 (CD55 molecule (Cromer blood group))
- CD59 (CD59 molecule (CD59 blood group))
- CDH1 (cadherin 1)
- CFB (complement factor B)
- CGA (glycoprotein hormones, alpha polypeptide)
- COMP (cartilage oligomeric matrix protein)
- CPA3 (carboxypeptidase A3)
- CTTN (cortactin)
- DNAJC12 (DnaJ heat shock protein family (Hsp40) member C12)
- FBN1 (fibrillin 1)
- GAS6 (growth arrest specific 6)
- GJA1 (gap junction protein alpha 1)
- GPX3 (glutathione peroxidase 3)
- HAPLN1 (hyaluronan and proteoglycan link protein 1)
- HOXC6 (homeobox C6)
- IFITM1 (interferon induced transmembrane protein 1)
- INPP5F (inositol polyphosphate-5-phosphatase F)
- ISYNA1 (inositol-3-phosphate synthase 1)
- KDELR3 (KDEL endoplasmic reticulum protein retention receptor 3)
- KIF5C (kinesin family member 5C)
- KRT18 (keratin 18)
- KRT19 (keratin 19)
- LAMC1 (laminin subunit gamma 1)
- LIMA1 (LIM domain and actin binding 1)
- LYN (LYN proto-oncogene, Src family tyrosine kinase)
- MAP1A (microtubule associated protein 1A)
- MDFIC (MyoD family inhibitor domain containing)
- ME1 (malic enzyme 1)
- NEAT1 (nuclear paraspeckle assembly transcript 1)
- NPR3 (natriuretic peptide receptor 3)
- NTS (neurotensin)
- P4HA1 (prolyl 4-hydroxylase subunit alpha 1)
- PLS3 (plastin 3)
- RAB11FIP1 (RAB11 family interacting protein 1)
- RGS4 (regulator of G protein signaling 4)
- SDC2 (syndecan 2)
- SEPTIN10 (septin 10)
- SERPINE2 (serpin family E member 2)
- SFTPB (surfactant protein B)
- SLC26A2 (solute carrier family 26 member 2)
- SPINK1 (serine peptidase inhibitor Kazal type 1)
- STS (steroid sulfatase)
- TCF4 (transcription factor 4)
- TSPAN4 (tetraspanin 4)
- TSPAN6 (tetraspanin 6)
- TSPAN7 (tetraspanin 7)
- VAT1 (vesicle amine transport 1)

Down-regulated or lower (143):
- ADM (adrenomedullin)
- ADO (2-aminoethanethiol dioxygenase)
- ADRB2 (adrenoceptor beta 2)
- ALDH8A1 (aldehyde dehydrogenase 8 family member A1)
- APOLD1 (apolipoprotein L domain containing 1)
- AQP3 (aquaporin 3 (Gill blood group))
- AREG (amphiregulin)
- ARID4B (AT-rich interaction domain 4B)
- ATF3 (activating transcription factor 3)
- BAG5 (BAG cochaperone 5)
- BCL10 (BCL10 immune signaling adaptor)
- BIRC3 (baculoviral IAP repeat containing 3)
- BTG1 (BTG anti-proliferation factor 1)
- BTG2 (BTG anti-proliferation factor 2)
- CAMK2N1 (calcium/calmodulin dependent protein kinase II inhibitor 1)
- CCL5 (C-C motif chemokine ligand 5)
- CCN2 (cellular communication network factor 2)
- CCNA2 (cyclin A2)
- CCNF (cyclin F)
- CD24 (CD24 molecule)
- CDC25A (cell division cycle 25A)
- CDC42EP3 (CDC42 effector protein 3)
- CDC42EP4 (CDC42 effector protein 4)
- CDCA4 (cell division cycle associated 4)
- CDKN1B (cyclin dependent kinase inhibitor 1B)
- CDKN2AIP (CDKN2A interacting protein)
- CEBPB (CCAAT enhancer binding protein beta)
- CEP57 (centrosomal protein 57)
- CHERP (calcium homeostasis endoplasmic reticulum protein)
- CRYBG1 (crystallin beta-gamma domain containing 1)
- CXCL1 (C-X-C motif chemokine ligand 1)
- CXCL14 (C-X-C motif chemokine ligand 14)
- CYP1B1 (cytochrome P450 family 1 subfamily B member 1)
- DDIT4 (DNA damage inducible transcript 4)
- DDX28 (DEAD-box helicase 28)
- DNAJB1 (DnaJ heat shock protein family (Hsp40) member B1)
- DUSP1 (dual specificity phosphatase 1)
- DUSP4 (dual specificity phosphatase 4)
- DUSP5 (dual specificity phosphatase 5)
- DUSP6 (dual specificity phosphatase 6)
- DYRK2 (dual specificity tyrosine phosphorylation regulated kinase 2)
- EGR1 (early growth response 1)
- EGR2 (early growth response 2)
- EGR3 (early growth response 3)
- EIF5 (eukaryotic translation initiation factor 5)
- EPHA2 (EPH receptor A2)
- ETS2 (ETS proto-oncogene 2, transcription factor)
- FN1 (fibronectin 1)
- FOSL1 (FOS like 1, AP-1 transcription factor subunit)
- FOXO1 (forkhead box O1)
- FOXO3 (forkhead box O3)
- FRMD4B (FERM domain containing 4B)
- GADD45A (growth arrest and DNA damage inducible alpha)
- GADD45B (growth arrest and DNA damage inducible beta)
- GDF15 (growth differentiation factor 15)
- GEM (GTP binding protein overexpressed in skeletal muscle)
- GEMIN4 (gem nuclear organelle associated protein 4)
- GIMAP6 (GTPase, IMAP family member 6)
- GSPT2 (G1 to S phase transition 2)
- HBEGF (heparin binding EGF like growth factor)
- HES1 (hes family bHLH transcription factor 1)
- HILPDA (hypoxia inducible lipid droplet associated)
- HJURP (Holliday junction recognition protein)
- HOXA10 (homeobox A10)
- HOXA5 (homeobox A5)
- HSPA6 (heat shock protein family A (Hsp70) member 6)
- IER2 (immediate early response 2)
- IER3 (immediate early response 3)
- IER5 (immediate early response 5)
- INAVA (innate immunity activator)
- IRS2 (insulin receptor substrate 2)
- ISG20L2 (interferon stimulated exonuclease gene 20 like 2)
- JUNB (JunB proto-oncogene, AP-1 transcription factor subunit)
- JUND (JunD proto-oncogene, AP-1 transcription factor subunit)
- KAT6A (lysine acetyltransferase 6A)
- KLF2 (KLF transcription factor 2)
- KLF9 (KLF transcription factor 9)
- LGALS1 (galectin 1)
- LRIG1 (leucine rich repeats and immunoglobulin like domains 1)
- MAFB (MAF bZIP transcription factor B)
- MAFF (MAF bZIP transcription factor F)
- MAT2A (methionine adenosyltransferase 2A)
- MCL1 (MCL1 apoptosis regulator, BCL2 family member)
- MED17 (mediator complex subunit 17)
- MT1H (metallothionein 1H)
- MTF2 (metal response element binding transcription factor 2)
- MYC (MYC proto-oncogene, bHLH transcription factor)
- NET1 (neuroepithelial cell transforming 1)
- NFIL3 (nuclear factor, interleukin 3 regulated)
- NFKBIA (NFKB inhibitor alpha)
- NIBAN1 (niban apoptosis regulator 1)
- NR4A2 (nuclear receptor subfamily 4 group A member 2)
- NR4A3 (nuclear receptor subfamily 4 group A member 3)
- NRIP1 (nuclear receptor interacting protein 1)
- PDE4B (phosphodiesterase 4B)
- PER2 (period circadian regulator 2)
- PHLDA1 (pleckstrin homology like domain family A member 1)
- PLK1 (polo like kinase 1)
- POLR1C (RNA polymerase I and III subunit C)
- PTGER4 (prostaglandin E receptor 4)
- PTPRO (protein tyrosine phosphatase receptor type O)
- PTX3 (pentraxin 3)
- RBM15 (RNA binding motif protein 15)
- RGS1 (regulator of G protein signaling 1)
- RGS2 (regulator of G protein signaling 2)
- RHOB (ras homolog family member B)
- RNF138 (ring finger protein 138)
- RPP14 (ribonuclease P/MRP subunit p14)
- RPP38 (ribonuclease P/MRP subunit p38)
- RYBP (RING1 and YY1 binding protein)
- S100A8 (S100 calcium binding protein A8)
- SGK1 (serum/glucocorticoid regulated kinase 1)
- SIK1 (salt inducible kinase 1)
- SINHCAF (SIN3-HDAC complex associated factor)
- SLC30A1 (solute carrier family 30 member 1)
- SLC38A2 (solute carrier family 38 member 2)
- SPRY2 (sprouty RTK signaling antagonist 2)
- STIL (STIL centriolar assembly protein)
- SUV39H1 (SUV39H1 histone lysine methyltransferase)
- TACSTD2 (tumor associated calcium signal transducer 2)
- TBP (TATA-box binding protein)
- TGFBR3 (transforming growth factor beta receptor 3)
- TGIF1 (TGFB induced factor homeobox 1)
- THBS1 (thrombospondin 1)
- TIPARP (TCDD inducible poly(ADP-ribose) polymerase)
- TLE1 (TLE family member 1, transcriptional corepressor)
- TMF1 (TATA element modulatory factor 1)
- TNFAIP3 (TNF alpha induced protein 3)
- TOB1 (transducer of ERBB2, 1)
- TSC22D1 (TSC22 domain family member 1)
- TSC22D2 (TSC22 domain family member 2)
- USP1 (ubiquitin specific peptidase 1)
- WEE1 (WEE1 G2 checkpoint kinase)
- XBP1 (X-box binding protein 1)
- YRDC (yrdC N6-threonylcarbamoyltransferase domain containing)
- YTHDF1 (YTH N6-methyladenosine RNA binding protein F1)
- ZBTB16 (zinc finger and BTB domain containing 16)
- ZCCHC2 (zinc finger CCHC-type containing 2)
- ZFAND5 (zinc finger AN1-type containing 5)
- ZFP36 (ZFP36 zinc finger CCCH-type)
- ZFP36L1 (ZFP36 like 1 zinc finger CCCH-type)
- ZFP36L2 (ZFP36 like 2 zinc finger CCCH-type)
- ZNF189 (zinc finger protein 189)

Gene set: LJP006 MCF10A 3H-alvocidib-3.33
